Organism: Homo sapiens
Source: Enrichr library LINCS L1000 Chem Pert
Set type: genes differentially expressed after treatment with a drug or compound
Resource: https://clue.io/

Up-regulated or higher (81):
ZNF821, GABRP, DSG2, TRPV6, MBNL2, GUCY1B2, IL16, TM9SF1, ASB4, CPS1, APOBEC3A, PARM1, MSH6, KIF17, CCHCR1, PPP1R17, MOG, CDK2, CYP2R1, BATF, NPM1, ITGA4, CAST, KCNN3, EZR,
FGFR4, NOTCH1, MEIS3P1, CEP164, GSDME, ABL1, CACYBP, CTRB2, NCR3, ASMTL, PCK2, KCNF1, APOBEC3B, GHR, GNB5, AMOT, RPA2, ATF7IP, ARHGAP28, BUB1, FERMT2, MTMR7, DAP, ALDH4A1, XPNPEP3,
CWH43, CLCNKB, CHCHD7, EFCAB11, DTNB, CNDP2, COL4A3, LPGAT1, ZNF83, IQSEC3, ZNF132, LARP4, CLTA, HNRNPA3, CLCN7, CBFA2T2, CIZ1, CA12, BIN3, SPAG1, NRG1, CYP1A2, ACHE, MAP2K2, HS2ST1,
EPHX2, DNAJC9, ATN1, CHRDL1, NAXD, TDRD3

Down-regulated or lower (65):
- CASP1 (caspase 1)
- IPO9 (importin 9)
- LINC00574 (long independently transcribed non-coding RNA 574)
- CACNA1I (calcium voltage-gated channel subunit alpha1 I)
- CCHCR1 (coiled-coil alpha-helical rod protein 1)
- APOOL (apolipoprotein O like)
- ADSS2 (adenylosuccinate synthase 2)
- HLTF (helicase like transcription factor)
- AGL (amylo-alpha-1,6-glucosidase and 4-alpha-glucanotransferase)
- ALDH3A1 (aldehyde dehydrogenase 3 family member A1)
- PIK3CA (phosphatidylinositol-4,5-bisphosphate 3-kinase catalytic subunit alpha)
- AFF1 (ALF transcription elongation factor 1)
- CADM4 (cell adhesion molecule 4)
- ITGA8 (integrin subunit alpha 8)
- TIMELESS (timeless circadian regulator)
- ALG8 (ALG8 alpha-1,3-glucosyltransferase)
- ACOX1 (acyl-CoA oxidase 1)
- ADCY2 (adenylate cyclase 2)
- ALX3 (ALX homeobox 3)
- B4GALNT1 (beta-1,4-N-acetyl-galactosaminyltransferase 1)
- TIMP3 (TIMP metallopeptidase inhibitor 3)
- BABAM2 (BRISC and BRCA1 A complex member 2)
- KNL1 (kinetochore scaffold 1)
- ALMS1 (ALMS1 centrosome and basal body associated protein)
- NALF2 (NALCN channel auxiliary factor 2)
- DNAI2 (dynein axonemal intermediate chain 2)
- ATP2B1 (ATPase plasma membrane Ca2+ transporting 1)
- NR0B2 (nuclear receptor subfamily 0 group B member 2)
- ARHGAP15 (Rho GTPase activating protein 15)
- LINC00115 (long independently transcribed non-coding RNA 115)
- BCKDK (branched chain keto acid dehydrogenase kinase)
- ATP13A1 (ATPase 13A1)
- AP1M2 (adaptor related protein complex 1 subunit mu 2)
- EXT1 (exostosin glycosyltransferase 1)
- EID1 (EP300 interacting inhibitor of differentiation 1)
- COL2A1 (collagen type II alpha 1 chain)
- XBP1 (X-box binding protein 1)
- XPNPEP1 (X-prolyl aminopeptidase 1)
- NUP93 (nucleoporin 93)
- DPY19L2P2 (DPY19L2 pseudogene 2)
- ADRB3 (adrenoceptor beta 3)
- GTF2E2 (general transcription factor IIE subunit 2)
- ARPC2 (actin related protein 2/3 complex subunit 2)
- BCL10 (BCL10 immune signaling adaptor)
- BBIP1 (BBSome interacting protein 1)
- DEPDC1 (DEP domain containing 1)
- AQP1 (aquaporin 1 (Colton blood group))
- CTTN (cortactin)
- ZSCAN12 (zinc finger and SCAN domain containing 12)
- GJB5 (gap junction protein beta 5)
- RAP2A (RAP2A, member of RAS oncogene family)
- TOR1A (torsin family 1 member A)
- PHC1 (polyhomeotic homolog 1)
- EPHA3 (EPH receptor A3)
- ABHD6 (abhydrolase domain containing 6, acylglycerol lipase)
- CASP2 (caspase 2)
- DPT (dermatopontin)
- AMIGO2 (adhesion molecule with Ig like domain 2)
- UBE2L6 (ubiquitin conjugating enzyme E2 L6)
- XYLB (xylulokinase)
- CHI3L1 (chitinase 3 like 1)
- PMVK (phosphomevalonate kinase)
- SLC25A13 (solute carrier family 25 member 13)
- MAP2K3 (mitogen-activated protein kinase kinase 3)
- CYP51A1 (cytochrome P450 family 51 subfamily A member 1)

Gene list: CPC018 A549 24H-r-96544 hydrochloride-10.0
